Compound: metampicillin
Species: Homo sapiens
Database: DSigDB
Evidence: expression signature from Connectivity Map microarrays

Up in MCF7 cells (1):
- LINC00273 (long independently transcribed non-coding RNA 273)

Up in PC3 cells (4):
- AP1S1 (adaptor related protein complex 1 subunit sigma 1)
- LMNB1 (lamin B1)
- PPP3R1 (protein phosphatase 3 regulatory subunit B, alpha)
- RCC1 (regulator of chromosome condensation 1)
